Organism: Homo sapiens
Source: Enrichr library LINCS L1000 Chem Pert
Set type: genes differentially expressed after treatment with a drug or compound
Resource: https://clue.io/

Up-regulated or higher (66):
- BBS4 (Bardet-Biedl syndrome 4)
- PLXNA1 (plexin A1)
- SLC30A10 (solute carrier family 30 member 10)
- APMAP (adipocyte plasma membrane associated protein)
- CD320 (CD320 molecule)
- DNAH9 (dynein axonemal heavy chain 9)
- CCHCR1 (coiled-coil alpha-helical rod protein 1)
- ASB4 (ankyrin repeat and SOCS box containing 4)
- ECPAS (Ecm29 proteasome adaptor and scaffold)
- TJP1 (tight junction protein 1)
- AZI2 (5-azacytidine induced 2)
- ZNF365 (zinc finger protein 365)
- EID1 (EP300 interacting inhibitor of differentiation 1)
- PEA15 (proliferation and apoptosis adaptor protein 15)
- RNPS1 (RNA binding protein with serine rich domain 1)
- ITSN1 (intersectin 1)
- DNASE1L1 (deoxyribonuclease 1 like 1)
- CYP3A43 (cytochrome P450 family 3 subfamily A member 43)
- APBB2 (amyloid beta precursor protein binding family B member 2)
- BGN (biglycan)
- GIT2 (GIT ArfGAP 2)
- AOX1 (aldehyde oxidase 1)
- CREB3L1 (cAMP responsive element binding protein 3 like 1)
- OLFML2B (olfactomedin like 2B)
- LDLR (low density lipoprotein receptor)
- PLEKHH3 (pleckstrin homology, MyTH4 and FERM domain containing H3)
- IL17RB (interleukin 17 receptor B)
- NQO2 (N-ribosyldihydronicotinamide:quinone dehydrogenase 2)
- CLN3 (CLN3 lysosomal/endosomal transmembrane protein, battenin)
- ECHDC1 (ethylmalonyl-CoA decarboxylase 1)
- HADHA (hydroxyacyl-CoA dehydrogenase trifunctional multienzyme complex subunit alpha)
- BNC2 (basonuclin zinc finger protein 2)
- NMT1 (N-myristoyltransferase 1)
- SRGN (serglycin)
- ZNF443 (zinc finger protein 443)
- AP1M2 (adaptor related protein complex 1 subunit mu 2)
- KIAA0319L (KIAA0319 like)
- SLC22A1 (solute carrier family 22 member 1)
- ZBTB35 (zinc finger and BTB domain containing 35)
- PLSCR4 (phospholipid scramblase 4)
- PTPRA (protein tyrosine phosphatase receptor type A)
- GAPDH (glyceraldehyde-3-phosphate dehydrogenase)
- ACBD3 (acyl-CoA binding domain containing 3)
- CASKIN2 (CASK interacting protein 2)
- ARHGAP28 (Rho GTPase activating protein 28)
- CALM1 (calmodulin 1)
- NFATC3 (nuclear factor of activated T cells 3)
- CDC14B (cell division cycle 14B)
- CLBA1 (clathrin binding box of aftiphilin containing 1)
- CAPN10 (calpain 10)
- CCDC25 (coiled-coil domain containing 25)
- RBMX (RNA binding motif protein X-linked)
- ABCA1 (ATP binding cassette subfamily A member 1)
- CDK17 (cyclin dependent kinase 17)
- STK39 (serine/threonine kinase 39)
- ELK4 (ETS transcription factor ELK4)
- CAPZA2 (capping actin protein of muscle Z-line subunit alpha 2)
- DNMT1 (DNA methyltransferase 1)
- MYO1F (myosin IF)
- CACNA1G (calcium voltage-gated channel subunit alpha1 G)
- LOC440434
- KPNB1 (karyopherin subunit beta 1)
- ADM (adrenomedullin)
- H4C4 (H4 clustered histone 4)
- HACD3 (3-hydroxyacyl-CoA dehydratase 3)
- ASXL2 (ASXL transcriptional regulator 2)

Down-regulated or lower (73):
ABAT ADRB2 ALDH3A2 ANO10 APOE ARFIP1 ARHGAP12 ASCL1 ATP2A3 ATP6V1C1 ATP6V1E1 ATXN2L BEX4 BIN3 BPESC1 CALCRL CASP1 CCHCR1 CENPE CFLAR CLCNKB CLEC16A CNOT4 CNTNAP2 CORIN
CTBP2 CYP11A1 CYP2R1 CYP51A1 DDX19A DDX31 DUSP4 ERG FN1 GABBR2 GGCX GH1 HES1 HFE HUNK HUS1 IGFBP1 IL17RC KIF22 KLHL26 LOX MTMR7 NFE2L2 NOX5 POLR1HASP
PRKCI PRLH PTH RASA1 RIGI RPP38 SEC63 TALDO1 TANC2 TCP10L TGM2 URI1 WASHC3 ZNF132 ZNF839 ZNF84 ZNF93 ZNHIT1 ZNRF4 ZP2 ZRSR2 ZYX ZZEF1

Set: CPC005 HT29 24H-mk 212-10.0
